# MCF7 ITSA-1 10UM 24H

Organism: Homo sapiens
Source: Enrichr library Sciplex Drug Perturbation Signatures 2025
Set type: genes differentially expressed after treatment with a drug or compound
Resource: https://jaspar.elixir.no/

Up-regulated or higher (498):
ABHD18, ACACA, ADAT1, ADCY9, AEBP2, AFG2A, AFTPH, AGPAT3, AHCYL1, AKT1, AMFR, ANAPC16, ANKRD17, APPBP2, AQR, AREL1, ARF4, ARHGEF3, ARID2, ARIH2, ARL13B, ARL15, ARL8B, ARMC9, ASAP1,
ASH1L, ASTN2, ATAD3A, ATG5, ATG7, ATIC, ATOSA, ATP11C, ATP6V0B, ATP6V1D, ATP6V1G1, ATRAID, ATRX, B3GAT3, BANP, BASP1, BAX, BCAS3, BID, BLTP3A, BLVRB, BSG, BTBD9, BTN3A3, C2CD3,
CADPS2, CAMK2G, CAPN1, CAPN8, CBX5, CCAR1, CCDC6, CD81, CDC123, CDC42BPA, CDCA5, CDK5RAP2, CENPB, CENPP, CEP350, CEPT1, CERS2, CERS4, CERS6, CFDP1, CHLSN, CHMP1A, CLDN7, CLEC16A, CLIP1,
CLTA, CNKSR3, CNOT4, COA1, COMMD4, COPS9, CORO1B, CORO7-PAM16, COX7A2, CRADD, CSNK1A1, CST3, CSTPP1, CTSD, CUX1, CYBA, CYP1B1, DCP2, DCPH1, DENND1A, DHCR24, DHCR7, DHTKD1, DHX32, DMWD,
DNA2, DNAJA1, DNM2, DNMBP, DOCK6, DPEP2, DRAM1, DYNC2I2, DYRK1A, ECHS1, EEF1D, EFCAB13, EFL1, EGFL7, EHMT1, EIF2AK1, EIF4G3, EIF5AL1, ELOB, ELOF1, ELOVL2, EMB, EMC3, ERCC6L2, ERG28,
ESR1, EVI5, EXOC6B, EXOSC6, FAF2, FAM117B, FAM234A, FAM3A, FASN, FBH1, FBP1, FBXO22, FBXW7, FDFT1, FDPS, FIGN, FKBP4, FLNB, FN1, FOXK2, FRYL, FTSJ3, FUNDC2, FUT8, FXYD3,
GAK, GALNT1, GART, GATAD2B, GLUL, GLYR1, GNAS, GNGT1, GNPDA1, GOLGA2, GPC6, GPD2, GPR157, GREB1L, GRHL2, GSPT1, GSTM3, H1-10, H2AZ2, HACD3, HERC1, HERC4, HIPK1, HIVEP1, HMG20A,
HRNR, HS6ST3, HSPA8, HSPB1, HSPH1, HUWE1, ICMT, IDH2, IGFBP4, IGFBP5, IGSF1, INPP4B, INTS7, INTS8, INVS, IRS1, ITGB5, ITPKC, JAGN1, JTB, JUP, KANK2, KAT7, KCMF1, KIAA0319L,
KIAA0513, KIDINS220, KRT18, KRT19, KRT8, KSR1, KTN1, LAMTOR1, LARGE1, LEMD2, LGALS3BP, LIN52, LLGL2, LMBRD2, LMNA, LNX2, LOC112694756, LRBA, LRP5, MACF1, MACROD2, MACROH2A1, MAP2K2, MAP7, MAPKAP1,
MARCKSL1, MBD5, MDM2, MECOM, MED12, METRN, MINK1, MRTFB, MSI2, MTMR1, MTX2, MUSK, MYOF, MZT2A, NAA10, NAA15, NADK, NBEAL1, NDC1, NDUFAB1, NECTIN2, NF1, NFATC3, NFE2L2, NHSL1,
NINJ1, NOMO1, NPC1, NPLOC4, NR6A1, NRCAM, NRG3, NSD2, NSMCE2, NUMA1, NUMB, NUP107, NXNL2, P4HB, PACS1, PAFAH1B1, PANK3, PARD3B, PARK7, PATJ, PDCD4, PDE7A, PDZD8, PFN1, PHTF2,
PICALM, PIP5K1A, PISD, PKM, PLCB4, PLCH1, PLCXD3, PLOD2, PLPPR2, PMEPA1, POC1B, POLK, POLR2B, POMGNT1, PPDPF, PPIB, PPM1D, PPP1R21, PPP3CA, PPP4R3A, PPP6R3, PRKAR1A, PRKCE, PRKCI, PRSS8,
PRXL2A, PSMA5, PSMA6, PSMD1, PTBP1, PTK2, PTOV1, PTPN13, PTPRG, PTPRK, PURA, QARS1, QPRT, R3HDM1, RAB14, RAB5IF, RABGAP1, RAD21, RAD23A, RAD9A, RALA, RALGAPA1, RALGPS2, RAPGEF1, RBM39,
RBM47, RC3H1, RDX, REEP3, REV3L, REXO2, RGS17, RGS6, RHOBTB3, RHOD, RMND1, RNF38, ROCK1, ROCK2, RPH3AL, RRAS2, RTN4, RUFY1, S100A10, S100A11, S100A13, SAP130, SCD, SDCCAG8, SDF4,
SEC24D, SEM1, SEPTIN7, SESTD1, SFPQ, SFSWAP, SFTPA2, SFXN2, SGMS1, SIDT1, SIPA1L1, SLC12A2, SLC25A1, SLC25A2, SLC2A10, SLC35E2B, SLC37A1, SLC38A10, SLC38A2, SLC39A1, SLC3A2, SLC4A2, SLC5A6, SLC6A14, SLC7A1,
SMAP1, SMARCC1, SMC6, SMG5, SMYD3, SNAP29, SNRPD2, SNTB2, SNX14, SNX29, SORT1, SOS1, SOS2, SPATS2, SPATS2L, SPG7, SPICE1, SPINT1, SPINT2, SPIRE1, SPPL3, SPTSSB, SQLE, SQSTM1, SRGAP1,
SSH2, SSR3, ST3GAL1, ST6GALNAC2, STARD13, STC2, STIL, STK24, STRN3, STT3B, SUGP2, SURF4, SYPL1, TALDO1, TANC2, TBC1D5, TBC1D9B, TBL1XR1, TBX2, TEX264, TFF1, THBS1, THRB, THSD4, TK1,
TKT, TLK1, TLK2, TMBIM6, TMEM170A, TMEM214, TMTC2, TNFRSF11B, TNPO2, TNRC18, TNRC6B, TOB1, TOX4, TPD52, TPI1, TPST1, TRIM33, TRIO, TRIQK, TRPS1, TSC2, TSC22D2, TSG101, TSPAN13, TUBB4B,
TUBD1, UBA6, UBAP1, UBE2H, UBE2R2, UBL4A, UBN1, UBR3, UBR4, UFC1, UGCG, UGDH, UIMC1, UQCRC1, URB1, USP15, USP3, USP32, USP34, USP48, USP54, VAV3, VIRMA, VKORC1L1, VMP1,
VPS13A, WAC, WASHC4, WDR20, WDR37, WNK1, WWOX, WWP1, WWP2, XBP1, YPEL2, YWHAE, YWHAZ, ZBTB1, ZBTB7A, ZCCHC7, ZFAND3, ZFHX3, ZFR, ZNF106, ZNF281, ZNF703, ZSWIM6

Down-regulated or lower (498):
RPS19 SLC39A6 EXOC4 RAB3GAP2 UVRAG GLG1 RC3H2 KYNU CYP20A1 SERBP1 HEATR5B AGO3 COX6C VPS41 MPG BRD10 TPT1 PBX1 ARHGAP12 SBF2 PRICKLE2 ARFGEF1 IDE RNASE3 RPL23A
SYNJ2BP PLXNA4 RTF1 CENPE SPTLC2 ARSD NOC2L ECPAS CFAP44 TCF7L2 KHDRBS1 ATP9A COBLL1 RSL24D1 LIMS1 PEAK1 RPS18 RPL10A WWC1 ANAPC5 MON2 LCORL RPL6 PRRC2B ZNF217
ZKSCAN1 RPS5 PAWR CAMTA1 ATMIN GAPDH RPL14 PCNX4 RNF115 MREG PKD1 MLLT3 OGA THADA HNRNPR ARHGDIA EIF4G1 RPLP0 RHPN2 ABTB2 SEZ6L2 NR3C1 DAGLB FLNA CDKAL1
SLX4IP EID1 NRP1 LDOC1 HIVEP3 GID8 RBM3 SGCG TMSB4X KPNA6 KIF3B RNF216 TGOLN2 ARSG DLC1 TUBA1B NPNT HLTF H3-3B IQGAP1 SLC24A3 CREB3L2 TUG1 CCND1 SOX4
DHFR ZC3H13 STXBP5 ZFP36L2 SMC1A SIN3A GTF3C4 SLC20A2 SRRM1 SLC4A10 PFKFB3 CLASP2 DYNC1H1 CD2AP LRP1B ZMYND8 ITGB1 CEP55 NAV1 SDC1 UBE2Q2 THEM4 TPD52L1 PRRC2C RPS7
GPHN CUEDC1 TPR ANKRD26 ACSL3 NPAS3 ZNF627 PCNX2 MECP2 UBC SLC38A1 UBXN4 ELAPOR1 CD63 DPH6 DSCAM PRKCSH MACC1 JMJD1C RCL1 ST3GAL3 SUPT16H MARK2 MARCHF1 ARHGAP11B
VPS72 TMEM41A CBFA2T3 LGR4 G3BP1 BAZ1A SPNS1 THOC2 SULF2 RNASEH1 SLC9A7 BAZ1B RPS27A HS3ST3A1 EIF2S2 ADD1 ZDHHC20 ABI2 PIGB SNX6 PTER VEZF1 MMP16 NAP1L4 USP9X
KMT5B HNRNPK CD59 AHNAK WDPCP RPS3 AK1 CPA6 CSDE1 SEMA3C LDLR IQANK1 TPM1 CHD6 PPP2R5E XPO1 RPS6 COX8A WDR73 CCDC170 TMEM164 TBCD UBAP2 ATF7IP2 TRIM56
HELZ2 ADAMTS19 ARHGAP26 TENM3 THRAP3 DNASE2 SMAD3 NCOA1 HSP90AA1 SENP5 DHX40 CAPN7 SH3RF1 TAF1 ATXN7 MAML3 HMCN1 PCED1B ZBTB35 LIMD1 NOTCH2 ELOVL6 PAPSS2 RACK1 CLSTN2
RAD51B DOCK1 GREB1 SET MAST4 HSP90B1 DAAM1 RPL30 CTPS2 ELP2 MAP3K20 LMAN2 SRSF10 CPT1A RAB31 LAMC1 SYTL2 ARHGAP10 TIAM2 NUFIP2 ZNF91 RPS2 KDM5B LMBR1 MED13L
PPM1H POTEF EZR TMCC1 ERGIC3 CYRIB PGGT1B NCAM2 SEPTIN6 PTPN3 IFT88 SHANK2 LCLAT1 IVD RPL18 CEP95 RPL37A HIP1 ADCY1 RPL34 DSTYK HMGB1 TCERG1 FNBP1 AKAP1
ESRP1 FBXL17 EVL PPP1R12A PABPC1 FKBP5 ANKRD11 PRDM4 PDXK RPL13A ACTN1 MAP3K5 ARIH1 RPS25 RPL35A AGR2 MLEC NT5C2 DMTF1 DNAJC5 XPO4 ATXN1 RPLP1 HNRNPA1 MAP4K4
MTCL2 DNASE1 GALNT10 RUNX1 EIF3A TAOK1 TYW1 SLC9A8 RFWD3 RPS17 PITPNC1 TLN1 BCAS1 TLE3 FGF12 RPL5 UBB NUCB1 NDE1 SCUBE2 DDX56 B4GALT1 NRDC CHURC1 MTA3
NPRL3 DLGAP4 CKAP5 MTHFD1L XRCC4 DGKH NECAB1 KIAA1671 ICA1 ARID4A RPL4 DRC8 U2SURP RPL8 ASPM GRB2 BPTF DFFA ARHGAP5 ARID1A MBTPS1 CBFA2T2 MYO9A DIAPH1 MRPL13
RPL11 VSIG10 HEATR6 UBE4B FAM174B RPS29 SH3BGRL SLC7A2 MRPS18B CLTC SRGAP2 DHDDS BRIP1 EPS15L1 FGF13 PARD6B PRPF40B NIPAL2 NASP UBE2O AGO2 RBBP4 CDCA2 EPHA6 ZFP36L1
KAT6B RERG PFDN4 FANCC TRIM28 NAALADL2 PDIA4 RCOR1 PPIP5K2 BMPR2 CDK6 PPM1E RORA SASH1 PIK3R1 PRR11 SCAF11 DCAF7 DDX6 FMN1 PUM2 BCL2 CDYL MAGED2 SH3BP5
RPL12 KMT2E HECTD4 ACBD6 GNL1 PACS2 NCKAP5 FZR1 RPL28 BMP7 CCDC125 NPM1 MED13 SNX8 FOXA1 TRIP11 CHD4 CLDN3 PREX1 KIF1B RPS16 ZNF609 CLASP1 HLA-E CANX
TBC1D22A BCL2L1 EIF1 UBE2E2 PSMD6 TRNT1 DSG2 SBNO1 G2E3 ECE1 ORAI2 RPL7A MKI67 PKIB TTC7A SDK1 RPS8 GPATCH8 RBL1 SHLD2 PNKD MYH9 TOPBP1 DIP2A RPS11
PPP2R5C AP3B1 KDM7A HNRNPF SCCPDH MEIS2 BBX ESYT2 GNB1 SETD7 PCDH7 KPNB1 KANSL1 DNM1 PPIG MTOR RLF AREG RPL15 PARP1 ERBB3 CDH18 LRMDA CENPK TRPM7
ACTN4 PTMA CDC42SE2 TXNRD1 POU2F1 SERINC5 UBE2D2 GFRA1 RANBP17 STRBP NR2F2 NUCKS1 INSR DSPP ANKS1A RPL36 RPS14 ABHD2 DDX17 EXT1 SMURF2 MPZ SMARCA5
